Gene set: fulvestrant-1179
Species: Homo sapiens
Database: Harmonizome dataset CMAP Signatures of Differentially Expressed Genes for Small Molecules
Set type: small molecule perturbation
Association: gene-small molecule associations by differential expression of gene following small molecule perturbation
Measurement: gene expression by microarray

Increased expression (100):
- SLC35A2 (solute carrier family 35 member A2)
- PPP1R15A (protein phosphatase 1 regulatory subunit 15A)
- ING1 (inhibitor of growth family member 1)
- SEL1L (SEL1L adaptor subunit of SYVN1 ubiquitin ligase)
- MINDY3 (MINDY lysine 48 deubiquitinase 3)
- TPMT (thiopurine S-methyltransferase)
- ZMYND11 (zinc finger MYND-type containing 11)
- SIRT5 (sirtuin 5)
- PCYT1A (phosphate cytidylyltransferase 1A, choline)
- TMOD1 (tropomodulin 1)
- PIGO (phosphatidylinositol glycan anchor biosynthesis class O)
- ATP2A3 (ATPase sarcoplasmic/endoplasmic reticulum Ca2+ transporting 3)
- MDFIC (MyoD family inhibitor domain containing)
- COMT (catechol-O-methyltransferase)
- TEX261 (testis expressed 261)
- FHL1 (four and a half LIM domains 1)
- CSF2RA (colony stimulating factor 2 receptor subunit alpha)
- APAF1 (apoptotic peptidase activating factor 1)
- SOS2 (SOS Ras/Rho guanine nucleotide exchange factor 2)
- ARMC8 (armadillo repeat containing 8)
- FNTB (farnesyltransferase, CAAX box, subunit beta)
- HNRNPU (heterogeneous nuclear ribonucleoprotein U)
- CYP2E1 (cytochrome P450 family 2 subfamily E member 1)
- SLC11A1 (solute carrier family 11 member 1)
- HEMK1 (HemK methyltransferase 1, mitochondrial release factors N(5)-glutamine)
- MAST2 (microtubule associated serine/threonine kinase 2)
- IL27RA (interleukin 27 receptor subunit alpha)
- RPL10 (ribosomal protein L10)
- HDGFL3 (HDGF like 3)
- RGS5 (regulator of G protein signaling 5)
- PLCD1 (phospholipase C delta 1)
- POLR2D (RNA polymerase II subunit D)
- SH3PXD2A (SH3 and PX domains 2A)
- IL6ST (interleukin 6 cytokine family signal transducer)
- BCL7A (BAF chromatin remodeling complex subunit BCL7A)
- KLHL27 (kelch like family member 27)
- CES3 (carboxylesterase 3)
- DEPTOR (DEP domain containing MTOR interacting protein)
- PIK3CD (phosphatidylinositol-4,5-bisphosphate 3-kinase catalytic subunit delta)
- MAPK8IP2 (mitogen-activated protein kinase 8 interacting protein 2)
- RPS6KB1 (ribosomal protein S6 kinase B1)
- EGR1 (early growth response 1)
- PER3 (period circadian regulator 3)
- SKI (SKI proto-oncogene)
- MTHFR (methylenetetrahydrofolate reductase)
- OTULINL (OTU deubiquitinase with linear linkage specificity like)
- H2BC17 (H2B clustered histone 17)
- IFI30 (IFI30 lysosomal thiol reductase)
- IFT56 (intraflagellar transport 56)
- AKAP9 (A-kinase anchoring protein 9)
- PREX2 (phosphatidylinositol-3,4,5-trisphosphate dependent Rac exchange factor 2)
- STX7 (syntaxin 7)
- PHACTR2 (phosphatase and actin regulator 2)
- SNCA (synuclein alpha)
- TEDC2 (tubulin epsilon and delta complex 2)
- GLIPR1 (GLI pathogenesis related 1)
- PRUNE1 (prune exopolyphosphatase 1)
- ALDH3A2 (aldehyde dehydrogenase 3 family member A2)
- SOAT1 (sterol O-acyltransferase 1)
- TUT4 (terminal uridylyl transferase 4)
- SLC29A1 (solute carrier family 29 member 1 (Augustine blood group))
- FCF1 (FCF1 rRNA-processing protein)
- SELPLG (selectin P ligand)
- KLF6 (KLF transcription factor 6)
- TEP1 (telomerase associated protein 1)
- NR4A1 (nuclear receptor subfamily 4 group A member 1)
- PIP5K1A (phosphatidylinositol-4-phosphate 5-kinase type 1 alpha)
- UBE2I (ubiquitin conjugating enzyme E2 I)
- FZD7 (frizzled class receptor 7)
- B3GALNT1 (beta-1,3-N-acetylgalactosaminyltransferase 1 (Globoside blood group))
- ADGRL1 (adhesion G protein-coupled receptor L1)
- MAP7 (microtubule associated protein 7)
- FUT6 (fucosyltransferase 6)
- ANKFY1 (ankyrin repeat and FYVE domain containing 1)
- MARK2 (microtubule affinity regulating kinase 2)
- ZNF224 (zinc finger protein 224)
- EPS8L1 (EPS8 signaling adaptor L1)
- EMILIN2 (elastin microfibril interfacer 2)
- PTGER4 (prostaglandin E receptor 4)
- CYP1B1 (cytochrome P450 family 1 subfamily B member 1)
- ZNF75D (zinc finger protein 75D)
- NF1 (neurofibromin 1)
- ATG3 (autophagy related 3)
- JRK (Jrk helix-turn-helix protein)
- LPAR4 (lysophosphatidic acid receptor 4)
- APOL6 (apolipoprotein L6)
- TOX4 (TOX high mobility group box family member 4)
- EMD (emerin)
- IRX5 (iroquois homeobox 5)
- ADGRE1 (adhesion G protein-coupled receptor E1)
- MAX (MYC associated transcriptional regulator X)
- MRM1 (mitochondrial rRNA methyltransferase 1)
- CCT8 (chaperonin containing TCP1 subunit 8)
- PPIL2 (peptidylprolyl isomerase like 2)
- MMP25 (matrix metallopeptidase 25)
- SULT1A2 (sulfotransferase family 1A member 2)
- CASP2 (caspase 2)
- SYNJ2 (synaptojanin 2)
- ARNT (aryl hydrocarbon receptor nuclear translocator)
- PIN1 (peptidylprolyl cis/trans isomerase, NIMA-interacting 1)

Decreased expression (99):
- AAAS (aladin WD repeat nucleoporin)
- ADAM23 (ADAM metallopeptidase domain 23)
- ADRB2 (adrenoceptor beta 2)
- APBB1IP (amyloid beta precursor protein binding family B member 1 interacting protein)
- ARSB (arylsulfatase B)
- B3GNT1
- BICRA (BRD4 interacting chromatin remodeling complex associated protein)
- C1QTNF3 (C1q and TNF related 3)
- CALCOCO1 (calcium binding and coiled-coil domain 1)
- CAPN1 (calpain 1)
- CCDC25 (coiled-coil domain containing 25)
- CCRL2 (C-C motif chemokine receptor like 2)
- CDKN1A (cyclin dependent kinase inhibitor 1A)
- CFAP44 (cilia and flagella associated protein 44)
- CIDEB (cell death inducing DFFA like effector b)
- CLSPN (claspin)
- CSF1R (colony stimulating factor 1 receptor)
- CTNNBIP1 (catenin beta interacting protein 1)
- CUL9 (cullin 9)
- DOLPP1 (dolichyldiphosphatase 1)
- DTX4 (deltex E3 ubiquitin ligase 4)
- DVL1 (dishevelled segment polarity protein 1)
- ENO2 (enolase 2)
- ERCC4 (ERCC excision repair 4, endonuclease catalytic subunit)
- FAM50A (family with sequence similarity 50 member A)
- FOXN2 (forkhead box N2)
- GAB2 (GRB2 associated binding protein 2)
- GARRE1 (granule associated Rac and RHOG effector 1)
- GNA12 (G protein subunit alpha 12)
- GRAMD1B (GRAM domain containing 1B)
- H2BC11 (H2B clustered histone 11)
- HLA-J (major histocompatibility complex, class I, J (pseudogene))
- IPO8 (importin 8)
- ITGA2 (integrin subunit alpha 2)
- ITGAX (integrin subunit alpha X)
- KDELR1 (KDEL endoplasmic reticulum protein retention receptor 1)
- KPTN (kaptin, actin binding protein)
- MAFB (MAF bZIP transcription factor B)
- MICALL2 (MICAL like 2)
- MIR22HG (MIR22 host gene)
- MITF (melanocyte inducing transcription factor)
- MOCS3 (molybdenum cofactor synthesis 3)
- MPZ (myelin protein zero)
- MUL1 (mitochondrial E3 ubiquitin protein ligase 1)
- NPIPB15 (nuclear pore complex interacting protein family member B15)
- NT5DC3 (5'-nucleotidase domain containing 3)
- PAFAH1B2 (platelet activating factor acetylhydrolase 1b catalytic subunit 2)
- PELI2 (pellino E3 ubiquitin protein ligase family member 2)
- PGPEP1 (pyroglutamyl-peptidase I)
- PIDD1 (p53-induced death domain protein 1)
- PIEZO1 (piezo type mechanosensitive ion channel component 1 (Er blood group))
- PLEKHM2 (pleckstrin homology and RUN domain containing M2)
- PLTP (phospholipid transfer protein)
- PPP2R1A (protein phosphatase 2 scaffold subunit Aalpha)
- PRKAR2B (protein kinase cAMP-dependent type II regulatory subunit beta)
- PRKCZ (protein kinase C zeta)
- PYCR1 (pyrroline-5-carboxylate reductase 1)
- RAB33A (RAB33A, member RAS oncogene family)
- RAB3IL1 (RAB3A interacting protein like 1)
- RECQL4 (RecQ like helicase 4)
- RHBDF1 (rhomboid 5 homolog 1)
- RIGI (RNA sensor RIG-I)
- RNF122 (ring finger protein 122)
- RPAP1 (RNA polymerase II associated protein 1)
- RTL8C (retrotransposon Gag like 8C)
- SERTAD3 (SERTA domain containing 3)
- SNORA21 (small nucleolar RNA, H/ACA box 21)
- SPATA7 (spermatogenesis associated 7)
- STIM1 (stromal interaction molecule 1)
- STIMATE (STIM activating enhancer)
- STK25 (serine/threonine kinase 25)
- SURF2 (surfeit 2)
- TBX19 (T-box transcription factor 19)
- TGM5 (transglutaminase 5)
- TM7SF2 (transmembrane 7 superfamily member 2)
- TMEM209 (transmembrane protein 209)
- TNFRSF12A (TNF receptor superfamily member 12A)
- TSPAN13 (tetraspanin 13)
- TUBA3C (tubulin alpha 3c)
- ULK1 (unc-51 like autophagy activating kinase 1)
- VANGL1 (VANGL planar cell polarity protein 1)
- VPS33A (VPS33A core subunit of CORVET and HOPS complexes)
- WBP2 (WW domain binding protein 2)
- WNT10B (Wnt family member 10B)
- WWC2 (WW and C2 domain containing 2)
- ZBED1 (zinc finger BED-type containing 1)
- ZBED8 (zinc finger BED-type containing 8)
- ZC2HC1A (zinc finger C2HC-type containing 1A)
- ZFYVE16 (zinc finger FYVE-type containing 16)
- ZKSCAN3 (zinc finger with KRAB and SCAN domains 3)
- ZNF212 (zinc finger protein 212)
- ZNF215 (zinc finger protein 215)
- ZNF408 (zinc finger protein 408)
- ZNF574 (zinc finger protein 574)
- ZNF623 (zinc finger protein 623)
- ZNF74 (zinc finger protein 74)
- ZNF767P (zinc finger family member 767, pseudogene)
- ZNF816 (zinc finger protein 816)
- ZNF85 (zinc finger protein 85)
